Organism: Homo sapiens
Source: Harmonizome dataset LINCS L1000 CMAP Signatures of Differentially Expressed Genes for Small Molecules
Set type: small molecule perturbation
Association: gene-small molecule associations by differential expression of gene following small molecule perturbation
Measurement: gene expression by L1000 assay

Increased expression (53):
SOX9, PIP, SCD, PROM1, INSIG1, LSS, PCP4, HMGCR, 1060P11.3, LTF, PDE4B, SYNM, PENK, KIF14, AZGP1, DNAJB9, CYP51A1, TIPARP, EDEM1, NKX3-1, PRC1, CAPN2, ANXA3, CYTH1, IQGAP1,
ELAPOR1, CCNG2, CHIC2, CYP1B1, SPDEF, OLFM4, GLRX, MSMO1, PDIA3, AGR2, TIMP1, FHL1, ACSL3, KLK2, KRT19, FGFR2, DBI, EBP, HERPUD1, SAT1, IDH2, ANPEP, HMGCS1, IDI1, LDLR,
SC5D, ARMCX1, ARMCX3

Decreased expression (45):
- ADGRE5 (adhesion G protein-coupled receptor E5)
- AHNAK2 (AHNAK nucleoprotein 2)
- ASPH (aspartate beta-hydroxylase)
- BAMBI (BMP and activin membrane bound inhibitor)
- BOP1 (BOP1 ribosomal biogenesis factor)
- C8orf33 (chromosome 8 open reading frame 33)
- CADM1 (cell adhesion molecule 1)
- CCDC85B (coiled-coil domain containing 85B)
- CEBPA (CCAAT enhancer binding protein alpha)
- CX3CR1 (C-X3-C motif chemokine receptor 1)
- DPH2 (diphthamide biosynthesis 2)
- EIF5A (eukaryotic translation initiation factor 5A)
- EXOSC4 (exosome component 4)
- EXOSC5 (exosome component 5)
- FABP5 (fatty acid binding protein 5)
- GNL3 (G protein nucleolar 3)
- GRWD1 (glutamate rich WD repeat containing 1)
- HEATR1 (HEAT repeat containing 1)
- IGFBP3 (insulin like growth factor binding protein 3)
- IGLL1 (immunoglobulin lambda like polypeptide 1)
- LAPTM4B (lysosomal protein transmembrane 4 beta)
- LOXL1 (lysyl oxidase like 1)
- MRTO4 (MRT4 homolog, ribosome maturation factor)
- MYC (MYC proto-oncogene, bHLH transcription factor)
- NETO2 (neuropilin and tolloid like 2)
- NME1 (NME/NM23 nucleoside diphosphate kinase 1)
- NOLC1 (nucleolar and coiled-body phosphoprotein 1)
- NOP16 (NOP16 nucleolar protein)
- NOP56 (NOP56 ribonucleoprotein)
- NPM1 (nucleophosmin 1)
- PLAGL1 (PLAG1 like zinc finger 1)
- PLS3 (plastin 3)
- PPP1R14B (protein phosphatase 1 regulatory inhibitor subunit 14B)
- PRKDC (protein kinase, DNA-activated, catalytic subunit)
- PUF60 (poly(U) binding splicing factor 60)
- RPL37A (ribosomal protein L37a)
- RPS21 (ribosomal protein S21)
- RRS1 (regulator of ribosome synthesis 1)
- SNRPE (small nuclear ribonucleoprotein polypeptide E)
- SPINK1 (serine peptidase inhibitor Kazal type 1)
- SRM (spermidine synthase)
- TPSAB1 (tryptase alpha/beta 1)
- TPSB2 (tryptase beta 2)
- WDR3 (WD repeat domain 3)
- WT1 (WT1 transcription factor)

Gene set: BRD-A04756508_NORGESTIMATE_VCAP_6.0_h_10.0_um
